Gene list: CPC006 THP1 6H-pp-110-22.2
Species: Homo sapiens
Database: Enrichr library LINCS L1000 Chem Pert
Set type: genes differentially expressed after treatment with a drug or compound
Resource: https://clue.io/

Up-regulated or higher (64):
ABR, ACD, ACOX1, ADAP1, ADCY3, ALDH1L1, ANKRD12, APMAP, APOOL, ASF1B, ATP6V0A1, ATXN2L, BTN3A1, C6orf120, CALCRL, CALU, CAPN10, CCL22, CDC14B, CDH6, CDKL3, CH25H, CRYGB, CRYGC, CYP4A11,
DECR2, DKFZP434A062, DPT, ENPP1, ERG, ESM1, ETV2, EYA2, FAM120A, FJX1, GDPD5, GMFB, HDAC2, HFE, HK1, HLA-DRA, HNF4A, ITGA4, JAG2, KLHL26, MEAK7, MPZL1, MYO10, NOX4, NPHP4,
NTRK2, NUDT7, OGT, PHKA1, PLEKHH3, RELB, TAFAZZIN, TAOK2, TCP10L, TMEM230, TRIM13, TXNRD1, VAPB, ZNF329

Down-regulated or lower (134):
- PAPPA2 (pappalysin 2)
- CCNF (cyclin F)
- DEPDC5 (DEP domain containing 5, GATOR1 subcomplex subunit)
- HLA-B (major histocompatibility complex, class I, B)
- CD22 (CD22 molecule)
- MNAT1 (MNAT1 component of CDK activating kinase)
- GNAS (GNAS complex locus)
- CD163 (CD163 molecule)
- EXTL3 (exostosin like glycosyltransferase 3)
- NOTCH1 (notch receptor 1)
- EED (embryonic ectoderm development)
- CCN2 (cellular communication network factor 2)
- CR2 (complement C3d receptor 2)
- FNBP1 (formin binding protein 1)
- LMF2 (lipase maturation factor 2)
- UBE2L6 (ubiquitin conjugating enzyme E2 L6)
- CTBS (chitobiase)
- GOLGB1 (golgin B1)
- MICALL1 (MICAL like 1)
- AZI2 (5-azacytidine induced 2)
- CSNK1G1 (casein kinase 1 gamma 1)
- DPP6 (dipeptidyl peptidase like 6)
- ZNHIT2 (zinc finger HIT-type containing 2)
- EPS8L1 (EPS8 signaling adaptor L1)
- GRAMD4 (GRAM domain containing 4)
- FKBP8 (FKBP prolyl isomerase 8)
- CTSD (cathepsin D)
- BBLN (bublin coiled coil protein)
- LPGAT1 (lysophosphatidylglycerol acyltransferase 1)
- CEP131 (centrosomal protein 131)
- APEH (acylaminoacyl-peptide hydrolase)
- NAXD (NAD(P)HX dehydratase)
- YJU2 (YJU2 splicing factor homolog)
- GYS1 (glycogen synthase 1)
- CDC23 (cell division cycle 23)
- NRAS (NRAS proto-oncogene, GTPase)
- CD86 (CD86 molecule)
- ZNF79 (zinc finger protein 79)
- BCAT1 (branched chain amino acid transaminase 1)
- CD68 (CD68 molecule)
- CD55 (CD55 molecule (Cromer blood group))
- ECEL1 (endothelin converting enzyme like 1)
- CD320 (CD320 molecule)
- EP400 (E1A binding protein p400)
- CDK10 (cyclin dependent kinase 10)
- SH3BP5 (SH3 domain binding protein 5)
- MVB12B (multivesicular body subunit 12B)
- CDC40 (cell division cycle 40)
- CHMP6 (charged multivesicular body protein 6)
- FBXO9 (F-box protein 9)
- PTPRK (protein tyrosine phosphatase receptor type K)
- IER3IP1 (immediate early response 3 interacting protein 1)
- COX15 (cytochrome c oxidase assembly factor COX15)
- PLSCR1 (phospholipid scramblase 1)
- MIA2 (MIA SH3 domain ER export factor 2)
- BAHD1 (bromo adjacent homology domain containing 1)
- AGFG2 (ArfGAP with FG repeats 2)
- ATF7IP (activating transcription factor 7 interacting protein)
- HTR1D (5-hydroxytryptamine receptor 1D)
- CEP68 (centrosomal protein 68)
- MRPL19 (mitochondrial ribosomal protein L19)
- GRM2 (glutamate metabotropic receptor 2)
- ACTG1 (actin gamma 1)
- BSPRY (B-box and SPRY domain containing)
- APBB2 (amyloid beta precursor protein binding family B member 2)
- CTTN (cortactin)
- CPNE6 (copine 6)
- UBE2J1 (ubiquitin conjugating enzyme E2 J1)
- STX1A (syntaxin 1A)
- RGS10 (regulator of G protein signaling 10)
- TRMT13 (tRNA methyltransferase 13)
- CEP85 (centrosomal protein 85)
- FKBP4 (FKBP prolyl isomerase 4)
- HEY1 (hes related family bHLH transcription factor with YRPW motif 1)
- NCK2 (NCK adaptor protein 2)
- HINT1 (histidine triad nucleotide binding protein 1)
- ATXN7L1 (ataxin 7 like 1)
- EPB41L2 (erythrocyte membrane protein band 4.1 like 2)
- ENSA (endosulfine alpha)
- FOXO1 (forkhead box O1)
- CLCN7 (Cl-/H+ antiporter 7)
- FUBP3 (far upstream element binding protein 3)
- IKBKE (inhibitor of nuclear factor kappa B kinase subunit epsilon)
- BDH2 (3-hydroxybutyrate dehydrogenase 2)
- EGR1 (early growth response 1)
- AIP (AHR interacting HSP90 co-chaperone)
- ACTL8 (actin like 8)
- FOS (Fos proto-oncogene, AP-1 transcription factor subunit)
- CASKIN2 (CASK interacting protein 2)
- CNTRL (centriolin)
- CSRP2 (cysteine and glycine rich protein 2)
- ZNHIT6 (zinc finger HIT-type containing 6)
- UTP25 (UTP25 small subunit processome component)
- CREBBP (CREB binding lysine acetyltransferase)
- CNOT8 (CCR4-NOT transcription complex subunit 8)
- CDC42EP2 (CDC42 effector protein 2)
- CRYZL1 (crystallin zeta like 1)
- CTNND1 (catenin delta 1)
- HADHB (hydroxyacyl-CoA dehydrogenase trifunctional multienzyme complex subunit beta)
- COL18A1 (collagen type XVIII alpha 1 chain)
- EPHB1 (EPH receptor B1)
- HOXD10 (homeobox D10)
- STUM (stum, mechanosensory transduction mediator homolog)
- APRT (adenine phosphoribosyltransferase)
- COBLL1 (cordon-bleu WH2 repeat protein like 1)
- PLP1 (proteolipid protein 1)
- SPDL1 (spindle apparatus coiled-coil protein 1)
- FERMT2 (FERM domain containing kindlin 2)
- C2 (complement C2)
- TNIP1 (TNFAIP3 interacting protein 1)
- SOX11 (SRY-box transcription factor 11)
- CLU (clusterin)
- LRRC15 (leucine rich repeat containing 15)
- GFRA2 (GDNF family receptor alpha 2)
- NIPSNAP1 (nipsnap homolog 1)
- CDK7 (cyclin dependent kinase 7)
- CNDP2 (carnosine dipeptidase 2)
- CALML5 (calmodulin like 5)
- HUS1 (HUS1 checkpoint clamp component)
- LINC00652 (long independently transcribed non-coding RNA 652)
- CPD (carboxypeptidase D)
- ZNF783 (zinc finger protein 783)
- IFNA2 (interferon alpha 2)
- FOXA2 (forkhead box A2)
- BCL7A (BAF chromatin remodeling complex subunit BCL7A)
- CAPN10 (calpain 10)
- SMNDC1 (survival motor neuron domain containing 1)
- NREP (neuronal regeneration related protein)
- ACHE (acetylcholinesterase (Yt blood group))
- ASAP3 (ArfGAP with SH3 domain, ankyrin repeat and PH domain 3)
- TSR3 (TSR3 ribosome maturation factor)
- CEP290 (centrosomal protein 290)
- ABHD2 (abhydrolase domain containing 2, acylglycerol lipase)
- KIF14 (kinesin family member 14)
